# BRD-K72615639_-666_A375_6.0_h_10.0_um

Organism: Homo sapiens
Source: Harmonizome dataset LINCS L1000 CMAP Signatures of Differentially Expressed Genes for Small Molecules
Set type: small molecule perturbation
Association: gene-small molecule associations by differential expression of gene following small molecule perturbation
Measurement: gene expression by L1000 assay

Increased expression (94):
HMOX1, LIF, VEGFA, HK2, ASNS, GSE1, DEPP1, CHIC2, KRT19, MT1X, HILPDA, GLRX, ALDOC, CA1, DUSP6, BTG2, KRT23, SLC2A3, FOSL2, KDM3A, VTCN1, XIST, KDM7A, TXNIP, STC2,
KLF10, G0S2, N4BP2L2, STC1, CLU, IGFBP3, PDGFRA, EFHD1, RIOK3, MYC, KCNJ2, PMAIP1, DDIT3, TMEM45A, IGL, RAPGEF5, EGR1, TES, BNIP3L, ACKR3, SOX9, INHBA, SIK1, TRIM22, TGIF1,
HLA-B, EGLN3, CA2, GPM6B, INSIG2, DNAJB9, HBEGF, ARHGEF2, APOD, PGK1, ENO2, JUN, GSTM3, ADRB2, SERTAD2, RAB20, PLPP3, PLOD2, CDKN1A, MT1G, DDIT4, UBXN4, P4HA1, IER3, LUM,
BTG1, CD55, MT1M, KLHL24, SCGB2A1, MAFF, DNAJB2, MZB1, BNIP3, 1060P11.3, PEG3, PDGFA, PLAU, BHLHE40, SH3YL1, ADM, PHLDA2, IGHM, DUSP5

Decreased expression (44):
PODXL, RAD9A, UBE2S, CCNA2, JADE2, CDH2, RIOX1, ARL6IP5, ADGRL1, KPNA2, LBR, HSPA8, MLEC, IFRD2, HPGD, PTTG1, HNRNPA0, B3GNT1, TOP2A, DLGAP5, AKR1C3, TACC3, NUP62, CXCL5, PBK,
AURKA, HSPA1A, NETO2, HMGA2, PON2, MECOM, BASP1, TRIM14, PSCA, PLK1, HOXC6, KIF2C, H2BC12L, KIF20A, CCND1, DNAJB1, GRIA2, IQGAP2, BAG3
